# LJP006 LNCAP 3H-QL-XII-47-0.12

Organism: Homo sapiens
Source: Enrichr library LINCS L1000 Chem Pert
Set type: genes differentially expressed after treatment with a drug or compound
Resource: https://clue.io/

Up-regulated or higher (35):
SLC1A3, RNF128, EDNRB, PLS1, GCH1, MARCKS, AIM2, FABP7, SLC27A2, PDZK1, TGFA, STMN2, TSPAN13, CXCL10, PLAC8, REG3A, BEX1, CEACAM5, PLK2, CCNA1, LRP4, HSPA4L, TFF1, FGFR3, MTSS1,
SPP1, BMP2, TOX3, EPHA3, TIPARP, CCL8, CLDN1, TFF3, PI3, HOXC6

Down-regulated or lower (32):
ALDH1A3 BUB1B C14orf132 CD55 CD9 COL3A1 COL6A3 CSRP1 DDIT4 DKK1 EFS FGFR2 IGF1 IL1R1 KRT18 KRT19 LIMCH1 MMP7 NRP1 PAPSS2 PEG10 PIN1 PPP3CA RAB31 RARRES1
RPS6KA2 SCNN1A SRGN TACSTD2 TUBB6 VEGFA VTCN1
